Organism: Homo sapiens
Source: Enrichr library LINCS L1000 Chem Pert
Set type: genes differentially expressed after treatment with a drug or compound
Resource: https://clue.io/

Up-regulated or higher (69):
- HLTF (helicase like transcription factor)
- PLSCR4 (phospholipid scramblase 4)
- HNRNPH2 (heterogeneous nuclear ribonucleoprotein H2)
- AP1M2 (adaptor related protein complex 1 subunit mu 2)
- SLC22A1 (solute carrier family 22 member 1)
- FBXO21 (F-box protein 21)
- HSP90B1 (heat shock protein 90 beta family member 1)
- SLC5A6 (solute carrier family 5 member 6)
- POP5 (POP5 ribonuclease P/MRP subunit)
- HEBP1 (heme binding protein 1)
- RPL18 (ribosomal protein L18)
- PLP1 (proteolipid protein 1)
- SLC30A10 (solute carrier family 30 member 10)
- RAP1GAP (RAP1 GTPase activating protein)
- DICER1 (dicer 1, ribonuclease III)
- HLA-DRA (major histocompatibility complex, class II, DR alpha)
- HNF4G (hepatocyte nuclear factor 4 gamma)
- BIK (BCL2 interacting killer)
- CAT (catalase)
- SLC38A6 (solute carrier family 38 member 6)
- ZBTB35 (zinc finger and BTB domain containing 35)
- ACO2 (aconitase 2)
- SPPL2B (signal peptide peptidase like 2B)
- CAPZA2 (capping actin protein of muscle Z-line subunit alpha 2)
- CDC40 (cell division cycle 40)
- PLSCR2 (phospholipid scramblase 2)
- PTK2B (protein tyrosine kinase 2 beta)
- HCG4 (HLA complex group 4)
- CACNG5 (calcium voltage-gated channel auxiliary subunit gamma 5)
- TSPAN3 (tetraspanin 3)
- C11orf71 (chromosome 11 open reading frame 71)
- CASC3 (CASC3 exon junction complex subunit)
- PODXL (podocalyxin like)
- DPM2 (dolichyl-phosphate mannosyltransferase subunit 2, regulatory)
- PLXNA1 (plexin A1)
- ARHGEF3 (Rho guanine nucleotide exchange factor 3)
- ARRB2 (arrestin beta 2)
- CCDC59 (coiled-coil domain containing 59)
- POLR3F (RNA polymerase III subunit F)
- HLF (HLF transcription factor, PAR bZIP family member)
- DNAI2 (dynein axonemal intermediate chain 2)
- ATP2B2 (ATPase plasma membrane Ca2+ transporting 2)
- SPAG7 (sperm associated antigen 7)
- DSG2 (desmoglein 2)
- SERPINB3 (serpin family B member 3)
- BMP7 (bone morphogenetic protein 7)
- HEMK1 (HemK methyltransferase 1, mitochondrial release factors N(5)-glutamine)
- CACNG4 (calcium voltage-gated channel auxiliary subunit gamma 4)
- RPL31 (ribosomal protein L31)
- PLXDC1 (plexin domain containing 1)
- SH3BP5 (SH3 domain binding protein 5)
- PRCP (prolylcarboxypeptidase)
- NUP93 (nucleoporin 93)
- AGO2 (argonaute RISC catalytic component 2)
- PHGDH (phosphoglycerate dehydrogenase)
- PLXNB1 (plexin B1)
- CCDC92 (coiled-coil domain containing 92)
- AURKA (aurora kinase A)
- HSPH1 (heat shock protein family H (Hsp110) member 1)
- RFX1 (regulatory factor X1)
- EIF3M (eukaryotic translation initiation factor 3 subunit M)
- RFPL2 (ret finger protein like 2)
- KIF5C (kinesin family member 5C)
- BCR (BCR activator of RhoGEF and GTPase)
- NOSIP (nitric oxide synthase interacting protein)
- SLC29A1 (solute carrier family 29 member 1 (Augustine blood group))
- LOXL1 (lysyl oxidase like 1)
- MELK (maternal embryonic leucine zipper kinase)
- BATF (basic leucine zipper ATF-like transcription factor)

Down-regulated or lower (83):
ABCG1, ACKR4, ADAMTS8, ADAR, AFF1, ALDH1A2, AP3S2, APOA1, APOOL, B3GNT3, BABAM2, BBIP1, CCR1, CD27, CDC42BPA, CLN3, CLPP, COPE, CPOX, CREB1, CRK, CUL4B, CYP2R1, DIMT1, DPYSL4,
DR1, DTX2, EIF2B3, ELAVL1, EPAS1, EPB41L1, EPS8L1, FBRS, FEZ2, FZR1, GNAI1, GRM4, GRM5, HBS1L, HLA-DRA, HSPG2, ICE1, IFNGR1, IGFALS, IGFBP1, IGFBP2, IL12A, IL1B, IPO13, ISG20L2,
ISL1, KCNA2, KCNG1, KDELR2, KIR3DX1, KRT31, LDLR, LINC00574, LINC00588, LRFN4, LRRC41, NCK2, NPAS2, NPM1, NPR2, NRP1, PDIA6, PDPK1, PHC1, PPIE, PPP2R3C, PRRC2C, RADX, RPL39L, SHTN1,
STK10, TAF6, TEAD3, TERF1, TMEM230, TXNL4B, WASHC3, ZKSCAN4

Gene set: CPC018 HEPG2 6H-ssr 69071-10.0
